CPC004 MCF7 6H-gitoxigenin-10.0
Homo sapiens, Enrichr library LINCS L1000 Chem Pert

Set type: genes differentially expressed after treatment with a drug or compound
Resource: https://clue.io/

Up-regulated or higher (63):
ANGPT2, AQP7, ATG12, ATP2B1, ATP4B, BIN3-IT1, CALY, CBLB, CBX3, CCNC, CCND1, CCR1, CDC45, CDK10, CEP57, CHML, CYLD, DDX28, DECR2, DPF2, DR1, ECEL1, EFCAB11, ENTREP3, FCER1G,
GMFB, GRIK1, GYS1, HDGFL3, HNF4A, HNRNPA3, HNRNPL, HUS1, IDH3G, IFT81, IQGAP1, ITCH, ITPR1, JUN, KLF9, KLHL21, LSM14A, MAP2K2, MARS1, MTMR7, NBR1, NOTCH1, NUDT7, OGFRL1, OR7A5,
P2RY2, PGGT1B, PPP2R5B, PREPL, RBCK1, RBPMS, SPDL1, SYNRG, TALDO1, TANC2, TLCD3A, WASHC3, XK

Down-regulated or lower (56):
ACRV1, ACTL7A, AFM, AGER, ALDH6A1, ALPK3, ANKRD2, ARF1, ARMH3, ASF1B, ATG14, ATP5PD, BGN, BRD7, C3, CACNB2, CCDC25, CENPM, CYB561, DIAPH1, DKC1, DNAJC16, DNAJC4, DOCK6, EHD1,
EPB41L1, ERAP2, FASTKD2, FHL1, FLII, FYN, GABPB1-IT1, GABRR2, GAPDH, GATA3, GPX3, HOXA10, HSPH1, IGHM, IL6ST, INPP1, IPO13, KXD1, LRP10, LYRM1, MELK, NHLRC2, NR4A2, NT5DC2, NUBP2,
PTMA, RFC2, SLC19A4P, TIAM1, TNC, ZNF79
